Organism: Mus musculus
Source: Enrichr library SysMyo Muscle Gene Sets
Set type: genes differentially expressed in disease samples or models against controls
Resource: http://sys-myo.rhcloud.com/

Down-regulated or lower (117):
- Laptm4b (lysosomal-associated protein transmembrane 4B)
- Bckdhb (branched chain ketoacid dehydrogenase E1, beta polypeptide)
- Eno3 (enolase 3, beta muscle)
- Abhd8 (abhydrolase domain containing 8)
- Klhl23 (kelch-like 23)
- Opn4 (opsin 4 (melanopsin))
- Dhrs11 (dehydrogenase/reductase 11)
- Abracl (ABRA C-terminal like)
- Lrrc3b (leucine rich repeat containing 3B)
- Htra1 (HtrA serine peptidase 1)
- Kyat3 (kynurenine aminotransferase 3)
- Gab1 (growth factor receptor bound protein 2-associated protein 1)
- Cenpf (centromere protein F)
- Pfkfb1 (6-phosphofructo-2-kinase/fructose-2,6-biphosphatase 1)
- Ppip5k2 (diphosphoinositol pentakisphosphate kinase 2)
- Ppil1 (peptidylprolyl isomerase (cyclophilin)-like 1)
- Hjv (hemojuvelin BMP co-receptor)
- Rbfox1 (RNA binding protein, fox-1 homolog (C. elegans) 1)
- Ankrd63 (ankyrin repeat domain 63)
- Corin (corin, serine peptidase)
- Gzmm (granzyme M (lymphocyte met-ase 1))
- Cyp4b1 (cytochrome P450, family 4, subfamily b, polypeptide 1)
- Tafa5 (TAFA chemokine like family member 5)
- Smtnl2 (smoothelin-like 2)
- Ces1d (carboxylesterase 1D)
- Agtpbp1 (ATP/GTP binding protein 1)
- Ppm1k (protein phosphatase 1K (PP2C domain containing))
- Ift81 (intraflagellar transport 81)
- Cpeb3 (cytoplasmic polyadenylation element binding protein 3)
- Cmbl (carboxymethylenebutenolidase homolog)
- Acaa2 (acetyl-CoA acyltransferase 2)
- Angpt1 (angiopoietin 1)
- Ccl11 (C-C motif chemokine ligand 11)
- Adh1 (alcohol dehydrogenase 1 (class I))
- Lrrc4b (leucine rich repeat containing 4B)
- Bcl2l11 (BCL2 like 11)
- Pla2g5 (phospholipase A2, group V)
- Fbp2 (fructose bisphosphatase 2)
- Pfas (phosphoribosylformylglycinamidine synthase (FGAR amidotransferase))
- Rps6ka5 (ribosomal protein S6 kinase A5)
- Gstm1 (glutathione S-transferase, mu 1)
- Lgr6 (leucine-rich repeat-containing G protein-coupled receptor 6)
- Maob (monoamine oxidase B)
- Cdkl5 (cyclin dependent kinase like 5)
- Pik3r1 (phosphoinositide-3-kinase regulatory subunit 1)
- Isoc1 (isochorismatase domain containing 1)
- Tgfbr3 (transforming growth factor, beta receptor III)
- Adamts7 (ADAM metallopeptidase with thrombospondin type 1 motif 7)
- Snrpn (small nuclear ribonucleoprotein N)
- Entpd5 (ectonucleoside triphosphate diphosphohydrolase 5)
- Ca14 (carbonic anhydrase 14)
- Hhatl (hedgehog acyltransferase-like)
- Wee1 (WEE 1 homolog 1 (S. pombe))
- Lrp4 (low density lipoprotein receptor-related protein 4)
- 2310016G11Rik (RIKEN cDNA 2310016G11 gene)
- Cadm4 (cell adhesion molecule 4)
- Asb15 (ankyrin repeat and SOCS box-containing 15)
- Phkg1 (phosphorylase kinase gamma 1)
- Aldob (aldolase B, fructose-bisphosphate)
- P3h4 (prolyl 3-hydroxylase family member 4 (non-enzymatic))
- Acot1 (acyl-CoA thioesterase 1)
- A530016L24Rik (RIKEN cDNA A530016L24 gene)
- Ephx2 (epoxide hydrolase 2, cytoplasmic)
- Lypd2 (Ly6/Plaur domain containing 2)
- Spta1 (spectrin alpha, erythrocytic 1)
- Ltbp1 (latent transforming growth factor beta binding protein 1)
- RP23-425N12.2
- Dglucy (D-glutamate cyclase)
- Ramp1 (receptor (calcitonin) activity modifying protein 1)
- Adra1b (adrenergic receptor, alpha 1b)
- Fam174b (family with sequence similarity 174, member B)
- Ppm1l (protein phosphatase 1 (formerly 2C)-like)
- Cngb3 (cyclic nucleotide gated channel beta 3)
- Egflam (EGF-like, fibronectin type III and laminin G domains)
- AI464131
- Hnmt (histamine N-methyltransferase)
- Gstt1 (glutathione S-transferase, theta 1)
- Aldh5a1 (aldhehyde dehydrogenase family 5, subfamily A1)
- Apln (apelin)
- Stard7 (StAR related lipid transfer domain containing 7)
- Selenbp1 (selenium binding protein 1)
- Cep128 (centrosomal protein 128)
- Hpf1 (histone PARylation factor 1)
- Cmtm8 (CKLF-like MARVEL transmembrane domain containing 8)
- Tmem182 (transmembrane protein 182)
- Kcnh2 (potassium voltage-gated channel, subfamily H (eag-related), member 2)
- Ctnna1 (catenin alpha 1)
- Dsg2 (desmoglein 2)
- Rtn2 (reticulon 2 (Z-band associated protein))
- Rgs7 (regulator of G protein signaling 7)
- Plekhb1 (pleckstrin homology domain containing B1)
- Sord (sorbitol dehydrogenase)
- Smco1 (single-pass membrane protein with coiled-coil domains 1)
- Slc26a6 (solute carrier family 26, member 6)
- Ano10 (anoctamin 10)
- Mlf1 (myeloid leukemia factor 1)
- Aldh1l2 (aldehyde dehydrogenase 1 family, member L2)
- Slc7a1 (solute carrier family 7 (cationic amino acid transporter, y+ system), member 1)
- Rit1 (Ras-like without CAAX 1)
- Decr1 (2,4-dienoyl CoA reductase 1, mitochondrial)
- Gpt (glutamic pyruvic transaminase, soluble)
- Acot2 (acyl-CoA thioesterase 2)
- Mme (membrane metallo endopeptidase)
- Nmb (neuromedin B)
- Cox6b2 (cytochrome c oxidase subunit 6B2)
- Abtb3 (ankyrin repeat and BTB domain containing 3)
- Fgf16 (fibroblast growth factor 16)
- Lgals4 (lectin, galactose binding, soluble 4)
- Bmper (BMP-binding endothelial regulator)
- Tbc1d10c (TBC1 domain family, member 10c)
- Slc22a3 (solute carrier family 22 (organic cation transporter), member 3)
- Mccc1 (methylcrotonoyl-Coenzyme A carboxylase 1 (alpha))
- Emilin2 (elastin microfibril interfacer 2)
- Aqp7 (aquaporin 7)
- Retnla (resistin like alpha)
- Sorcs2 (sortilin-related VPS10 domain containing receptor 2)
- Tppp (tubulin polymerization promoting protein)

Gene list: MGS718 Murine age10wk left ventricle female transverse aortic constriction v sham GSE18224
Study: GSE18224
